# CPC019 HA1E 6H-BRD-K06592610-10.0

Organism: Homo sapiens
Source: Enrichr library LINCS L1000 Chem Pert
Set type: genes differentially expressed after treatment with a drug or compound
Resource: https://clue.io/

Up-regulated or higher (35):
ACHE, ALDOA, ANKRA2, ATP2A3, AURKA, BRD3OS, C5, CACNA1G, CACNB2, CES1P1, CNDP2, COPS7B, CRELD2, CTSE, CXCR4, DKFZP434A062, DPT, FASTKD5, GYG2, IL6ST, JMJD7, LILRB3, LIN7A, MARS1, MVB12B,
NTRK2, PLEKHH3, PPP1CA, PRPF4, PRPF40A, SLC25A4, TFEB, ZKSCAN5, ZNF821, ZNF83

Down-regulated or lower (39):
- ABHD5 (abhydrolase domain containing 5, lysophosphatidic acid acyltransferase)
- AGFG1 (ArfGAP with FG repeats 1)
- ALOX5AP (arachidonate 5-lipoxygenase activating protein)
- APBB2 (amyloid beta precursor protein binding family B member 2)
- APRT (adenine phosphoribosyltransferase)
- ARMH3 (armadillo like helical domain containing 3)
- ATP6V0E2 (ATPase H+ transporting V0 subunit e2)
- BABAM2 (BRISC and BRCA1 A complex member 2)
- BBX (BBX high mobility group box domain containing)
- BUB1B (BUB1 mitotic checkpoint serine/threonine kinase B)
- CAPRIN2 (caprin family member 2)
- CASP2 (caspase 2)
- CCHCR1 (coiled-coil alpha-helical rod protein 1)
- CD80 (CD80 molecule)
- CEP85 (centrosomal protein 85)
- CIB2 (calcium and integrin binding family member 2)
- CLTB (clathrin light chain B)
- CRYZ (crystallin zeta)
- DICER1 (dicer 1, ribonuclease III)
- DTNB (dystrobrevin beta)
- EIF5B (eukaryotic translation initiation factor 5B)
- FKBP4 (FKBP prolyl isomerase 4)
- FSTL3 (follistatin like 3)
- G3BP2 (G3BP stress granule assembly factor 2)
- GNB1 (G protein subunit beta 1)
- GOSR2 (golgi SNAP receptor complex member 2)
- GPX1 (glutathione peroxidase 1)
- GRAMD1C (GRAM domain containing 1C)
- HCN2 (hyperpolarization activated cyclic nucleotide gated potassium and sodium channel 2)
- ITGA10 (integrin subunit alpha 10)
- LEPR (leptin receptor)
- LRPAP1 (LDL receptor related protein associated protein 1)
- NIBAN1 (niban apoptosis regulator 1)
- RAB11FIP2 (RAB11 family interacting protein 2)
- RTN2 (reticulon 2)
- STK10 (serine/threonine kinase 10)
- TASL (TLR adaptor interacting with endolysosomal SLC15A4)
- TOP2A (DNA topoisomerase II alpha)
- WDR26 (WD repeat domain 26)
